# LJP006 HME1 3H-AS-605240-0.37

Organism: Homo sapiens
Source: Enrichr library LINCS L1000 Chem Pert
Set type: genes differentially expressed after treatment with a drug or compound
Resource: https://clue.io/

Up-regulated or higher (41):
ABHD4 ADH1B ASS1 CBS CCNF CHMP6 CLU CSRP2 CYP1B1 DEPP1 DHRS3 EFEMP1 ERAP2 FZD7 GADD45B GLUL GNAI1 HSD17B6 ID2 IGSF3 LAMP3 LMO2 LPL MAOB MGP
MID1 MN1 NAP1L3 NEFL NUPR1 PIR ROBO1 SESN1 SLC1A3 STOM SUV39H1 SYBU TSC22D3 TSPAN6 UCHL1 WIF1

Down-regulated or lower (54):
ABL1 ACP5 ADD3 ALOX5 AQP3 ARHGEF2 CHIC2 CKLF CLC CRISP3 CXCL1 CXCL3 CXCL8 DAB2 DDX21 DUSP4 DUSP6 F2RL1 GDF15 HBEGF HLA-DPA1 HMGA2 IGHM KCNJ15 LPXN
LXN LYZ MAP7 MGAM MMP9 NR4A2 NR4A3 NRIP1 PDGFRA PHLDA1 PHLDA2 PLAT PTGS2 PTPRE PTPRN2 S100P SLC20A1 SLC2A3 SLC35F2 SOX9 TACSTD2 TCN1 TFPI2 THBS1 TIMP3
TNFAIP6 UGCG UGDH XPNPEP1
